Organism: Homo sapiens
Source: Enrichr library LINCS L1000 Chem Pert
Set type: genes differentially expressed after treatment with a drug or compound
Resource: https://clue.io/

Up-regulated or higher (159):
AASS, ABCA6, ADAMTS7, ADCYAP1, ADD3, ADH5, ADO, ADRA1A, AK2, AKR1C2, AMACR, AMDHD2, APEH, APOE, AQP1, ARHGAP19, ARHGAP32, ARHGAP33, ARID5B, ATG12, ATP11B, ATP2B1, ATP6V0E1, ATP6V1D, BATF,
BET1, BHLHE40, BIRC2, BLCAP, BTN3A2, C5, CA4, CACNA1D, CACNG4, CACNG5, CACYBP, CALU, CAPN1, CAPN10, CAPRIN1, CARMIL1, CASP6, CAST, CAV2, CBFA2T2, CBX3, CCDC144A, CCKBR, CCL25, CCNA2,
CD44, CDC20, CEP104, CEP76, CFH, CKB, CLEC4A, CLEC7A, CLPX, COLEC12, CPD, CPNE6, CRISP1, DKFZP434A062, DNMT3L, DPM2, DSG2, DYSF, ECH1, EEF1E1, EI24, EIF1AX, EIF5A, ELF5, ELP4,
ENSA, EPHX2, ETV2, EXD3, FCER1G, FGA, FOXC2, FOXF1, FRS2, GPR107, GREM2, GSTT4, GTF2H1, GTF2H3, GTF3C1, GUCY1B2, GUF1, HBB, HCRT, HNRNPDL, HOMER2, IER3, IL16, IQGAP1, ITGB5,
KAT7, KCNK1, KHDRBS3, LAP3, LMO4, LSM14A, MAGEB2, MARS1, MAU2, MBNL1, MIA2, MPIG6B, NAXD, NPHP4, NR1I2, NRIP3, NVL, OTOF, PAGR1, PLCE1, PLEC, PLS1, PNP, POLR1HASP, PRG4,
PROS1, PRP4K, PRY, PSMA7, PSRC1, PTK2B, PTPRC, RAD50, SASH3, SORBS3, TAF1A, TLCD3A, TMEM230, TPI1, TRAPPC3, TRIM13, UBQLN2, USP14, VCAM1, VIPAS39, VWA7, ZNF783, ZNF821, ZNF839, ZNF84,
ZNF93, ZNHIT1, ZNRF4, ZP2, ZPBP, ZRSR2, ZSCAN12, ZWINT, ZYX

Down-regulated or lower (118):
- DGKA (diacylglycerol kinase alpha)
- GABRG2 (gamma-aminobutyric acid type A receptor subunit gamma2)
- C22orf31 (chromosome 22 open reading frame 31)
- ADAM3A (ADAM metallopeptidase domain 3A (pseudogene))
- H2AC11 (H2A clustered histone 11)
- ARL1 (ARF like GTPase 1)
- TIMM17B (translocase of inner mitochondrial membrane 17B)
- ANXA3 (annexin A3)
- C6orf62 (chromosome 6 open reading frame 62)
- STAT5B (signal transducer and activator of transcription 5B)
- DUSP3 (dual specificity phosphatase 3)
- CREBBP (CREB binding lysine acetyltransferase)
- APP (amyloid beta precursor protein)
- TOR1A (torsin family 1 member A)
- CDC123 (cell division cycle 123)
- ASNS (asparagine synthetase (glutamine-hydrolyzing))
- CHST3 (carbohydrate sulfotransferase 3)
- ASB1 (ankyrin repeat and SOCS box containing 1)
- ADAMTS9 (ADAM metallopeptidase with thrombospondin type 1 motif 9)
- INPP1 (inositol polyphosphate-1-phosphatase)
- ASIC2 (acid sensing ion channel subunit 2)
- EED (embryonic ectoderm development)
- RAI14 (retinoic acid induced 14)
- MLLT11 (MLLT11 transcription factor 7 cofactor)
- HMGCS1 (3-hydroxy-3-methylglutaryl-CoA synthase 1)
- CD164 (CD164 molecule)
- CSTF1 (cleavage stimulation factor subunit 1)
- ADGRE3 (adhesion G protein-coupled receptor E3)
- CLSTN1 (calsyntenin 1)
- ALOX12 (arachidonate 12-lipoxygenase, 12S type)
- CDC14A (cell division cycle 14A)
- ATP6V1A (ATPase H+ transporting V1 subunit A)
- BCL2 (BCL2 apoptosis regulator)
- ALAD (aminolevulinate dehydratase)
- BCL6 (BCL6 transcription repressor)
- GUCY1A2 (guanylate cyclase 1 soluble subunit alpha 2)
- GML (glycosylphosphatidylinositol anchored molecule like)
- IL1B (interleukin 1 beta)
- ZDHHC6 (zDHHC palmitoyltransferase 6)
- H2AC4 (H2A clustered histone 4)
- CUL1 (cullin 1)
- DDOST (dolichyl-diphosphooligosaccharide--protein glycosyltransferase non-catalytic subunit)
- CETP (cholesteryl ester transfer protein)
- GAS7 (growth arrest specific 7)
- HADHB (hydroxyacyl-CoA dehydrogenase trifunctional multienzyme complex subunit beta)
- ADSS2 (adenylosuccinate synthase 2)
- IKBKE (inhibitor of nuclear factor kappa B kinase subunit epsilon)
- PIN1 (peptidylprolyl cis/trans isomerase, NIMA-interacting 1)
- RALA (RAS like proto-oncogene A)
- DLX4 (distal-less homeobox 4)
- CDH18 (cadherin 18)
- CXCR3 (C-X-C motif chemokine receptor 3)
- GOLGA7 (golgin A7)
- CLUL1 (clusterin like 1)
- GABPB1 (GA binding protein transcription factor subunit beta 1)
- ARMC8 (armadillo repeat containing 8)
- CASP2 (caspase 2)
- IQSEC3 (IQ motif and Sec7 domain ArfGEF 3)
- FGF18 (fibroblast growth factor 18)
- AGK (acylglycerol kinase)
- ATP6V1D (ATPase H+ transporting V1 subunit D)
- GFI1B (growth factor independent 1B transcriptional repressor)
- PRKACA (protein kinase cAMP-activated catalytic subunit alpha)
- KIF14 (kinesin family member 14)
- FLAD1 (flavin adenine dinucleotide synthetase 1)
- FLJ11292
- CDK16 (cyclin dependent kinase 16)
- ANKLE2 (ankyrin repeat and LEM domain containing 2)
- TRAM2 (translocation associated membrane protein 2)
- FXYD3 (FXYD domain containing ion transport regulator 3)
- PTPRC (protein tyrosine phosphatase receptor type C)
- FOLH1 (folate hydrolase 1)
- AMD1 (adenosylmethionine decarboxylase 1)
- DEGS1 (delta 4-desaturase, sphingolipid 1)
- CACNG2 (calcium voltage-gated channel auxiliary subunit gamma 2)
- ADAM5 (ADAM metallopeptidase domain 5 (pseudogene))
- DCAKD (dephospho-CoA kinase domain containing)
- AGGF1 (angiogenic factor with G-patch and FHA domains 1)
- NOP14-AS1 (NOP14 antisense RNA 1)
- ACAT2 (acetyl-CoA acetyltransferase 2)
- CCDC33 (coiled-coil domain containing 33)
- SACK1E (scaffolding CK1 anchoring protein E)
- CHD9 (chromodomain helicase DNA binding protein 9)
- MBNL2 (muscleblind like splicing regulator 2)
- LAGE3 (L antigen family member 3)
- WNT6 (Wnt family member 6)
- LSR (lipolysis stimulated lipoprotein receptor)
- MAPK13 (mitogen-activated protein kinase 13)
- ADRB2 (adrenoceptor beta 2)
- FERMT2 (FERM domain containing kindlin 2)
- DCPS (decapping enzyme, scavenger)
- ANKRD12 (ankyrin repeat domain 12)
- ALOX12B (arachidonate 12-lipoxygenase, 12R type)
- ZNF451 (zinc finger protein 451)
- CASKIN2 (CASK interacting protein 2)
- C2CD2 (C2 calcium dependent domain containing 2)
- DLK2 (delta like non-canonical Notch ligand 2)
- USP7 (ubiquitin specific peptidase 7)
- CDHR5 (cadherin related family member 5)
- DBN1 (drebrin 1)
- CNOT4 (CCR4-NOT transcription complex subunit 4)
- AMH (anti-Mullerian hormone)
- GMIP (GEM interacting protein)
- DUSP4 (dual specificity phosphatase 4)
- LINC01558 (long intergenic non-protein coding RNA 1558)
- TGFBR2 (transforming growth factor beta receptor 2)
- CES3 (carboxylesterase 3)
- GPX7 (glutathione peroxidase 7)
- PSME2 (proteasome activator subunit 2)
- CAPRIN2 (caprin family member 2)
- ADCY1 (adenylate cyclase 1)
- NIBAN1 (niban apoptosis regulator 1)
- CYP2C9 (cytochrome P450 family 2 subfamily C member 9)
- ANKHD1 (ankyrin repeat and KH domain containing 1)
- E2F3 (E2F transcription factor 3)
- ABHD2 (abhydrolase domain containing 2, acylglycerol lipase)
- CYP51A1 (cytochrome P450 family 51 subfamily A member 1)
- NSUN6 (NOP2/Sun RNA methyltransferase 6)

Set: CPC015 MCF7 24H-paroxetine hydrochloride-10.0
